Set: CRCGN016_MCF10A.WT.HP_24H:F02
Species: Homo sapiens
Database: Harmonizome dataset Carcinogenome Chemical Perturbation Carcinogenicity Signatures
Description: hc blue no. 2 33.66 um perturbation at 24 h in MCF10A.WT.HP (Carcinogenome)
Set type: small molecule perturbation
Association: gene-small molecule perturbation associations by differential expression of gene following small molecule perturbation
Measurement: gene expression by L1000 assay

Increased expression (4):
- TCFL5 (transcription factor like 5)
- TXNL4B (thioredoxin like 4B)
- SLC25A14 (solute carrier family 25 member 14)
- CTNNAL1 (catenin alpha like 1)

Decreased expression (9):
- ENOPH1 (enolase-phosphatase 1)
- TEX10 (testis expressed 10)
- NVL (nuclear VCP like)
- RNF167 (ring finger protein 167)
- S100A4 (S100 calcium binding protein A4)
- RPA3 (replication protein A3)
- DEGS1 (delta 4-desaturase, sphingolipid 1)
- GDF15 (growth differentiation factor 15)
- ATF5 (activating transcription factor 5)
